Cell-essential genes in Onda 10
Homo sapiens, BioGRID ORCS

Genes with a Scaled Bayesian Factor (BF) greater than 0 were identified as fitness genes (hits) for this cell line in this CRISPR screen. The modified BAGEL analysis computed gene-level BFs by the sgRNAs by averaging them instead of summing them. A 5% FDR threshold was used.

Cells: Onda 10 (Glioblastoma Cell Line)
Setup: Timecourse, 14 Days
Phenotype: cell proliferation
Library: Human CRISPR Library v.1.1 (CRISPRn, knockout, Cas9)
Format: Pool, negative selection
Genes scored: 17995
Analysis: BAGEL
Hit criterion: Score.1 (Bayes Factor) > 0.0
Study: Behan FM (2019), PMID 30971826

Hits (1497):
RPS11 RPLP1 RPL7 RPL5 RPL38 RPL37A RPL34 RPL32 RPL30 RPL3 RPL27A RPL26 RPL23A RPL23 RPL19 RPL18A RPL17 RPL15 RPL13A RPL13 RPL12 RPL10A RPF2 RPAP1 RPA1
RGPD6 RBM39 RAN QARS1 PUF60 PSMC6 PSMB3 PSMA7 PSMA6 PSMA3 PSMA2 PRPF38A PRPF19 PRELID1 PRAMEF6 PPWD1 POLR3B POLR3A POLR2K POLR2D POLR2C POLR2B POLR2A POLD1 PLK1
PHB2 ORC6 NUTF2 NSF NRDE2 NPIPA5 SNU13 NEDD8 NEDD1 NCBP1 CIAO3 NAA50 MED6 MED11 MARS1 MAK16 MAD2L1 LSM5 LONP1 LCE1E KIF11 HSPA9 H2BC7 H2AC14 GTPBP4
GTF2E2 CIAO2B FAM86B1 ERH ERCC3 EIF4A3 EIF3B EIF3A EFTUD2 DTL DHDDS DDX56 DDX54 CTDP1 CSE1L CRNKL1 CPSF3 COPS2 COPB2 CKAP5 CDC7 CDC27 CCT4 CCNA2 SPOUT1
BCL2L2-PABPN1 BANF1 AURKB ATP6V0C ARIH1 AQR ANAPC1 ALG1L1P ALDOA XAB2 WDR33 VPS28 VCP UBTF UBL5 UBE2I UBA52 POLR1F TUBGCP4 TUBB TUBA1B TICRR THOC2 TBC1D3F SRSF3
SRSF2 SRP54 SPC25 SNRPG SNRPF SNRPE SNRPD3 SNRPD1 SNRNP200 SMU1 SF3B5 SF3B3 SF3B6 SF1 SEC61A1 SBDS SART3 SARS1 RUVBL2 RSL24D1 RRM1 RPS8 RPS7 RPS3 RPS29
RPS28 RPS23 RPS21 RPS20 RPS19 RPS15A RPS15 RPS14 RPS12 RAD51 MDN1 LRR1 HAUS3 TONSL SUPT5H SNRPA1 CDT1 XRCC6 HINFP COPS5 RPA3 SOD1 SNW1 RTF2 CDC16
PRPF8 FAU CDK7 ESPL1 EIF3F BUB3 ABCE1 BRF2 YARS1 USP39 EIF4E TCP1 TRAPPC3 VARS1 LUC7L3 GTF2E1 CCT3 PCBP1 NUF2 PES1 NPLOC4 ANAPC10 WDR75 U2AF1 LSM7
SEC13 PSMA5 HNRNPL NCBP2 DHX15 UFD1 COPB1 HNRNPK HMGCS1 SRSF7 SNUPN CCT8 WDR73 GINS4 RPS16 RBM25 CDK2 SNRPD2 RPS4X LSM2 NUBP1 RPS27A TMED10 CDC23 IARS1
PSMD6 SF3A3 RRN3 LAMTOR3 BIRC5 NOP58 RPLP0 NIP7 POLR2H MED14 EIF3CL DYNC1I2 CPSF2 PSMC5 RPL8 POLR2F COPS6 DBR1 PSMD11 EEF2 NSA2 GOSR2 INTS6 GINS1 CCNK
SLU7 COPZ1 NIFK GPN2 PSMC2 KRTAP5-10 RANGAP1 PSMA1 PCNA CDK9 CDC20 POLD2 PSMD3 NDUFC2-KCTD14 WDHD1 RPL11 ACTR10 AARS1 SNAPC3 KIN EEF1A1 RBMX CDK1 IPO11 RPS18
PPIL2 RPL36 SDE2 POLE NAPA DDX18 SRP19 ARL2 UTP6 CHMP2A PRIM1 INTS9 PSMB4 POLR2G ABCB7 DDB1 CLP1 VCY INTS2 CARS1 TAF6 KIF18A MED31 MED28 PAM16
PRELID3B GINS2 XPO1 KAT8 INTS11 RCC1 PSMC4 RNGTT EIF3I TIMM10 ANKLE2 ISCU PHF5A GPN1 EIF3D TOP3A TTC27 TRMT112 PSMB2 PMPCB ALG2 RPA2 GNL3 HAUS1 TINF2
NOP16 E2F3 PPAN TRAPPC1 SNRNP25 CHMP6 LSM3 MED4 FBXO5 ILF3 SACM1L SNAPC5 ELL MCM7 FAM50A SPC24 RAD51C COPG1 RPSA ZBTB35 HSCB PPIA PPIL4 RRS1 RHEB
COPS8 SKP2 PNO1 RPS5 TAF1C DKC1 TRAPPC8 RPL6 ALG1 SRRT RPL36A NAA38 FARSB SLC35B1 PSMC3 SDAD1 SPRTN CFAP298 POLR1B SEC61G PAFAH1B1 GTF2A2 RBM17 CDC45 RCL1
NCAPG DDX47 RPL24 ELOB LARS1 EXOSC3 TRIAP1 H2BC3 EIF2S3 INTS8 CENPM USP5 TIMM9 RBMXL1 RPLP2 CRIPTO TANGO6 NUP85 SNAPC1 PRC1 USP17L5 MFAP1 CWC22 PREB NARS1
GRPEL1 KANSL3 MCM2 ZNHIT2 EIF2B5 PRKRA KIF23 TFIP11 CCNH NSL1 SF3B4 ATP6V1B2 GTF2B SKIC8 TARS1 ANAPC2 TAF1B RNF20 SUPT16H MED20 CENPK SNRPB RSL1D1 HAUS4 DNAJA3
UTP20 SGO1 TTC1 ATP6V1C1 PRPF4 MEPCE SCFD1 DDX27 LSM4 EXOSC2 USP36 NOL6 RBBP5 PSMG3 RPAP2 UXT DAD1 NOP56 TUBGCP3 PHB1 PNN KCMF1 RPL31 STX18 SRSF1
ATP6V1E1 MED30 ATP6V1A YBX1 MTBP IGBP1 PABPN1 ACTR2 MUC20 WBP11 MCM3AP HEATR1 PSMG4 CDC73 OGT ZNG1A VPS25 RRP1 PRPF40A RBM14 EIF6 POLR3E NUP155 DUT ACTL6A
RAE1 NELFCD GLRX3 SSU72 EIF2B4 POLR2E WDR18 CEBPZ HAUS5 TUBGCP6 VIRMA SEM1 UBE2N BUD23 WDR70 DHX37 CIAO1 PSMD2 USP37 GBF1 NVL SNRNP27 CDC5L WDR12 SMNDC1
CENPC NAT10 ISG20L2 COPS4 CCT6A RFC5 TPX2 CDK11A MCM6 SYMPK SPCS3 TOPBP1 URB2 PSMB7 MED27 NUP160 GPS1 MTREX ANAPC4 LYRM4 CDC42 RPS6 HNRNPH1 THOC3 NKAP
POLR1H GTF3C1 PCF11 FNTA PHAX UBA2 TBCD PFDN6 RABGGTA PGAM4 CRCP TUT1 RPS13 KPNB1 SUPT6H PSMA4 CIAPIN1 XRCC5 DYNLRB1 BRF1 NUDT21 DNM1L SLC7A6OS NUS1 ISY1
RBBP8 NUP88 NLE1 SMC4 DDX24 PMF1 POTEM GEMIN5 SNRPB2 EAPP PAK1IP1 GTF2H2C INTS7 ICE1 THOC5 SPDL1 PTPN23 MCM5 FCF1 TOP1 ANAPC5 CDCA5 CTCF GARS1 CTR9
EXOSC7 SMC6 EFL1 KARS1 KRR1 BOP1 EEF1B2 SNAPC2 BET1 UBA1 RPL14 CHEK1 PRKAR1A RAC1 PRPF38B RPS24 TSG101 SRSF11 U2AF2 COPA BCAS2 SAP30BP NUP205 USPL1 TBL3
PDCD7 POLR3K TSR2 MYC TFDP1 SNRNP70 TUBGCP2 RBX1 URI1 NCAPG2 CDC6 ORC1 EIF3E SKP1 PPP1R10 DMAP1 THOC1 PLRG1 CHAF1B TXNL4A BCCIP POLR2I GGPS1 RABGGTB RPL18
MMS22L RUVBL1 IMP3 ETF1 CCT2 RFC2 RPS9 TOP2A TSLIG1 MRTO4 KANSL2 DDX20 NOM1 CENPW FARSA LAS1L HDAC3 RPL35 PWP2 CENPN RIOK2 POLR2L RPP25L HMGCR CHAF1A
DHX9 DIMT1 GTF3A SMG1 VPS37A INTS4 RPL27 PAF1 NOL10 RPL35A COPE CDC123 NUP214 DDX10 NRF1 PSMB1 HSPD1 VPS18 AFG3L2 TUBG1 CCT7 H2BC15 YJU2 EIF2B3 KRTAP9-4
ZZZ3 HAUS7 MZT1 TMA7 GOLGA8M NCAPH2 TIMM22 GSPT1 PABPC1 EXOSC9 DHX8 SYF2 UPF1 GTF3C2 UTP11 TOMM22 WDR3 PSMD12 WDR36 YKT6 RRM2 FDX2 POMP ELAC2 GPHRA
MED17 PMF1-BGLAP PSMD14 TRAPPC2 POP1 ERVW-1 DYNC1H1 PPP1R8 RNF113A SPCS2 TUBGCP5 HNRNPU POLR1E RPL28 MPHOSPH10 ZC3H8 EIF2S1 DDX59 H3C13 RPL4 PPIAL4G THOC7 PPP1CB CHCHD4 DDX49
TTF1 SMC3 MCM10 PTK2 TBCB CDC26 PRPF18 RBBP6 DNAAF10 DARS1 SF3A1 RBBP4 TMEM183A DDOST ATP6V1D LTO1 CLNS1A LCE1A TIMELESS SF3A2 PLGLB2 NUP133 NDOR1 CDC25B DHX38
PPP1R2 POLE2 PFDN2 CHMP7 DHX16 EIF2B2 PPP1R12A NOLC1 HAUS2 UBC TIMM13 LAMTOR2 TRRAP NUFIP1 EXOSC6 TERF1 ARCN1 AHCTF1 NAPG PSMD1 HNRNPC EPRS1 SAP18 NUCLEOLIN NFS1
DBF4 RHOQ POLA2 RABL2A CENPL AKIRIN2 BYSL URB1 ZPR1 PRMT1 H2BC9 CSTF3 PSMD7 MCRS1 POLR3F SIN3A INTS10 UTP15 ARGLU1 KRTAP4-11 PDRG1 GLRX5 UBR4 BRAT1 ESS2
RFC3 UTP25 MCM4 GPKOW RMP64 RFC4 SMG5 MRPL34 FAM32A LTV1 RPF1 GOLGA6A NOL8 INTS15 EXOSC4 MFN2 ECD GRWD1 CDC40 DDX23 PSMD4 AATF TUBA1C EIF3C BRIX1
HTATSF1 DR1 GTF2A1 BMS1 INCENP SF3B2 GEMIN4 HAUS6 YAE1 EFR3A SLC25A38 DNTTIP2 NAA15 CINP TGS1 NOC2L SMC1A TRAPPC11 CRCT1 UBB ZNF407 POLD3 GTF2F1 RHOA TNPO3
TOMM40 PPA1 BCLAF1 SFSWAP RPS2 POLR1C RAMAC EIF2S2 ZNF335 WDR25 DDX6 ZNF207 TAF7 ESCO2 FBXO7 SMC2 FXN MTOR ZMAT2 EXOC3 TTK SFPQ USP8 RRP9 UFC1
UPF2 WTAP ARID2 RINT1 ZBTB11 NPAT MAD2L2 NUDT4 RPL21 PRPF6 NUP43 UBAP1 RPP38 NGDN SEC16A CPSF1 RBM19 AAMP H3C15 SYS1 VPS41 ZNF830 ELOC ATP5F1A PGGT1B
SYVN1 MYBBP1A TRAPPC5 TAF1A SRPRA H3-4 UTP18 U2SURP FIP1L1 GINS3 WARS1 KRTAP5-11 KRTAP21-1 POLR3C DPY30 SSRP1 RPL37 FBL TEX10 CTDNEP1 GTF3C3 CLSPN NOPCHAP1 SART1 INTS1
PTPN11 CTNNBL1 NUBP2 HAUS8 DSN1 NHP2 NELFB MSTO1 FLCN RPAP3 LCE1F FSAF1 EBNA1BP2 ALG11 SEH1L DCTN6 PPP2R1A TRAPPC13 DHX35 TXNL4B SRRM1 MED21 PNKP PELP1 RNPC3
CUL3 RNMT USP1 DNAJC17 EIF5 INTS12 PPP1R7 POP7 TAF12 NHLRC2 NMD3 WDR43 FKBP1A SAMM50 RRP7A TXNRD1 ARMC7 DDX41 PSMC1 WDR77 LAMTOR4 DNM2 GNL2 KNL1 TAF2
MED29 ATP5MG ALG10B DSCR4 ERCC2 GEMIN7 RPL22 ZCCHC9 DDX11 BUD31 CHERP ALG14 SNAPC4 H2BC4 MED10 SAE1 TAF1D RPTOR DDX5 CWF19L2 KDM8 XRN2 SRBD1 UBE2V1 SS18L2
SOD2 ABCF1 PPP4C POP5 H2BC13 LSG1 GGTLC2 PCBP2 VPS16 WDR82 PPP1R11 CCDC86 TRA2B DYNLL1 MIS12 MED9 TARDBP DUXA RARS1 GTF2H1 ARPC4 NOL12 PA2G4 EIF3G SKA3
ZNG1C NSMCE2 729574 SENP6 CPSF6 TOMM20 TRAIP RBM28 MCM3 NACA VPS13D DDX55 CMC1 SUZ12 ATP2A2 PISD YARS2 TCOF1 GPN3 GAR1 WDR5 ANKRD11 PTTG1 CCNB1 TXN
NOP14 CCT5 EAF1 EWSR1 ENY2 VHL DPH3 MED7 NOP53 ATP5PB RFC1 TVP23C-CDRT4 ASH2L GAK KRTAP4-2 INTS3 POT1 EXOSC8 CCDC144A ATP6V0B GABPA SPRR1B DENR DEXI SMARCE1
FTSJ3 KANSL1 PTPN12 LDHA CCDC59 SUDS3 BUB1 ITGAV PKM SRCAP HAPSTR1 PSMD13 CDC37 IMMT ATP6V0D1 IMP4 IARS2 TRNT1 LSM11 DHFR2 COPS3 TIPIN C19orf53 BORA ADAR
HSPE1 DCP2 DNMT1 ATXN10 NUP107 TSR1 ATP6V1F RBMX2 ARID4B RBM22 NUDC NOP10 PAXBP1 SDHC ORC5 RPS19BP1 PRR13 ELP4 POLR3H NOL9 MARS2 RPL7L1 POLR1A ADH5 AP1S2
ICE2 ANKRD36 DDX19A PPIE BUB1B ATP6AP1 AK4 SKA2 SKA1 NCAPD3 ARHGEF12 UTP4 NDC80 PFDN5 DNLZ MRPL50 GRB2 UBE2L3 PPP1CA CUL1 YEATS4 NUP62 NOB1 LIMS3 COG1
EIF4G1 AURKA INTS5 YTHDC1 AKR1B15 SNRNP35 AFG2A COG3 THAP5 RANBP2 DDX21 MBTPS2 SMARCB1 JMJD6 PI4KA SRP14 LGALS9 SRP9 ORC4 H3C14 C3orf36 TMEM258 NUTM2F WDR48 ATP6V1G1
RPN1 KRTAP4-8 LSM6 CXXC1 ALYREF NUP54 ARPP19 LETM1 SRP72 COX7B UBE2NL KDM2A PWP1 LAMTOR1 RBM48 CITED2 MED18 TRIM73 RRP15 USP10 POP4 RACK1 PTPN20 OPA1 TAF1
SVBP CIRSR RNPS1 MRPL41 EIF5B GPHRB RFT1 WAC MCPH1 UTP14A POTED ISY1-RAB43 ROMO1 ALG5 MASTL DCTN2 GTF2IRD2B NPM1 RAB1B SMC5 SRP68 GTF2F2 TRMT5 PRAMEF5 DNAJA1
KRTAP4-12 VRK1 EIF1 BRD4 PYROXD1 TAF10 POLR1G INTS14 XCL1 KIF18B GTF2H4 DDX52 SRSF10 C8orf44 RPN2 ZNF730 HSBP1 TMA16 GAPDH SNRNP40 BRD2 PPP1R15B EIF3M WDR55 ANAPC11
RACGAP1 IFITM3 CCDC174 ACTG1 RBM42 NDUFB9 HSPA8 ILF2 PKMYT1 AFG2B RIOK1 HIGD2A UBE2D3 POLA1 SCGB1C1 UQCRQ ZNF431 ZNF492 OTOP1 RTF1 PNISR TSEN2 LENG8 EEF1G DHX36
GGTLC1 PCID2 SHQ1 PRPF31 SMARCA5 VCX2 KRT81 BACC1 PRAC1 H2AJ ZNF236 SSX2 UBQLN4 ATR RPL26L1 TADA2A RPL10 MOB4 SLC9B1 DCTN3 EEF2KMT SPDYE1 RPS10 MT1E LCE2C
NFYB POTEJ VPS29 PTMS MRPL43 AP2S1 CCDC144NL COX6B1 SRF PIP5K1A NCAPH ELP1 CACTIN ARHGAP11A YEATS2 NOTCH2NLA HMGA1 INTS13 TELO2 HSP90B1 COX17 OSBP NUDCD3 HNRNPM SUPT4H1
RPL7A GPR61 ZCRB1 ZC3H18 PRB4 KPNA4 KRTAP9-6 CD2BP2 PDCD11 ZNF85 SEL1L MED26 MAT2A CSNK1A1 INS TRAPPC2L BRWD1 SHLD2 WDR1 WEE1 COX20 GTF2H2 PPP4R2 EIF5A MTRF1L
CHCHD2 ANLN KCTD10 MRPS14 HMGCLL1 SMS EXOC1 ELF2 CENPE GOT2 MRPL36 MIS18BP1 UBA5 EXOSC5 NUP50 PRDM10 DDA1 AMD1 FAF2 TLK2 RWDD4 H2AZ1 RHOF ZNF141 FAHD2B
NME1-NME2 RRP12 MAP3K7 XAGE3 EGR2 RPP14 ELL2 TPI1 RTRAF ATP6V1H KLF16 HSPA5 WBP1 SRFBP1 GLRX TIMM44 TIMM29 RELA EIF1AX PRMT5 MRPL28 UBE2M UFM1 FAM86C1P ALOX5
PRKRIP1 NAA20 MRPL37 CDAN1 NDUFC2 COQ4 LSM14A CCNL1 GTF3C5 KRTAP5-6 UBE2C BANP MRPL35 GLE1 COIL HARS1 CHUK KRTAP21-2 CTU1 CSNK2B NDUFB3 ACTR6 EGLN1 LOX AQP7
ZNF212 PYURF SYT15 KRT86 WDR7 BRI3 RAET1L SIGLEC8 KRABD4 UBE2S BPTF MTPAP DIS3 CENPI UQCRH TRIM49D1 COX7C NDUFAF2 MRPS35 TMEM70 KRTAP5-8 MRPS5 DDX46 YPEL5 PTBP1
NELFA SSB PPRC1 GEMIN8 TERF2IP LMO7DN MRPL4 SMURF2 NUP93 ATP5PO DSTN XRCC3 VDAC1 CDK5RAP3 EIF1AD ZMAT5 SIGLEC11 SPRR2G UQCRB PARL LIG1 NOP9 CCDC90B FEN1 BAK1
NHERF4 MRPL38 MLST8 ZWINT ITGB5 FBXW11 DOHH ZNHIT1 BUD13 DEFB103B MRPL57 TTI2 EIF5AL1 MRPS28 NUP98 PIGC TMED2 LIN52 BCL10 NCOA4 MTFMT LPCAT3
